Generation Pkd2 Mutant Kidneys GSE69556 1
Mus musculus, Enrichr library RNAseq Automatic GEO Signatures Mouse

Study: GSE69556
Set type: genes differentially expressed between conditions of a GEO RNA-seq study

Up-regulated or higher (250):
Ttc39a, F2r, Ifi211, Mcoln3, Gpr35, Krt19, B4galnt2, Hacd4, Arhgap36, Sox4, Slc25a24, Msr1, Timp2, Cfap44, Nipal1, Ntf5, Kctd4, C1qb, Slc38a4, Plac8, Klrb1b, Fkbp1b, Tacstd2, Ptgfrn, Msrb3,
Gpr161, Hspb8, Pld4, Cd200r1, Prr16, Tmtc2, Msln, Mpeg1, Bcam, Chrna6, Oas2, Ms4a6b, Maff, Gpr27, Fgfr2, Slc7a1, Ppfia4, Rab44, Dsc2, Fam110b, Samd14, Stk33, Anxa1, Cx3cr1, Elavl4,
Lif, Stra6l, Samd5, Ttll6, C1qc, Edn1, Eln, Rab31, Adamts2, Chrnb1, Ccr1, Gjb3, Plp2, Slc27a6, Aldh1a2, Camkk2, Fbn1, Fcer1g, Arhgef4, Lilrb4b, Lix1, Npy6r, Clca3a1, Golm1, Serpinb6b,
Scn8a, Ccl12, Ros1, Klf6, Spink12, Adh7, F13a1, Il18r1, Fcgr1, Fam174b, Ly86, Cyp4f39, Junb, St6gal1, Scn7a, Tmem158, Itga11, C1qa, Dab1, Pmaip1, Fcgr3, Hs6st2, Chsy3, Hap1, Mmp14,
Pgr, Ctxn1, Cd33, Tpm1, Rasgrf2, Lamc2, Coro2a, Igdcc3, Cd109, Fam167a, Csf1, Klc3, Dpysl5, Itgb4, Ptprh, Spock2, Spp1, Prrg3, Ccr2, Ms4a6d, Rimklb, Lpcat2, Sorcs1, Dcdc2a, Il34,
Rcn1, P2ry13, Aldh1a1, Serpina3g, Col12a1, Slfn2, Meltf, Cldn4, Mal2, Cldn3, Megf6, Rab3d, Tyrobp, S100a14, Hebp2, Il1rl2, Sbspon, Dapp1, Slc66a3, Fblim1, Clca3a2, Gpr176, Dpysl3, Scx, Mmp7,
Il36a, Lgals3, Gabrp, Btk, Fras1, Csf3r, Glipr2, Pak3, Cfi, Vgf, Cdkn2a, Ppp2r2c, Alox5ap, Ankrd1, Lgals7, Tgfb2, Sh2d1b1, Trpv6, Npy2r, Hck, Aqp4, Mbp, Mfap5, Igfbp2, Clec4a3,
Mrc1, Krt18, Socs3, Prss23, Ctss, Tmem150c, Arl4c, Map3k1, Celf2, Tmem98, Frzb, Lgi2, Adra1d, Ahnak2, Clec4a1, Neurl1a, Krt4, Hpcal4, F3, Adgre1, Clec4a2, Mboat1, Col8a1, Cd14, Icam1,
Bnipl, Tcp11, Sting1, Slc9a4, Apobec3, Defb36, Ckap4, Krt80, Eda2r, Gcnt4, Basp1, Selp, Emp1, Liat1, Fzd1, Ebf4, Npy, Krt23, Gask1b, Ncam1, Styk1, Themis3, Slc26a2, Gm9732, Rab15,
Clec4n, Lyz2, Fcrl2, Lcn2, Fjx1, Ctsc, Hmcn1, Ahnak, Rhobtb3, Sh3bgrl3, Upk3b, Akr1b8, Pros1, Il1r1, Pdpn, Npsr1, Fos, Adgrg6, Tpm4, Gpr34, Sprr2g, Wnt10a, 2310022B05Rik, Ephb6, Stc2

Down-regulated or lower (250):
Aass, Abat, Abca8a, Abcb6, Abcb9, Abhd3, Acat1, Ache, Acmsd, Aco1, Aco2, Acot11, Acot13, Acp5, Acsm1, Acsm2, Acy3, Adss1, Afm, Afmid, Ahcyl2, Albfm1, Aldh4a1, Aldh5a1, Aldh8a1,
Ankrd33b, Apeh, Aqp11, Aspdh, Aspg, Atad3a, Atp4a, Atp5f1a, Atp5f1d, Atp6v1g3, B3galt2, Baiap3, Bcar3, Bcat2, Bdh1, Bkgd, Bpnt1, Bsnd, Ca12, Ca15, Ca4, Ca5a, Calml4, Ccdc180, Cckar,
Ces1d, Cgref1, Chchd3, Cideb, Ckb, Clcnka, Coq9, Cox6a1, Cpt1b, Cxcl12, Cyb5a, Cyp2j11, Cyp2u1, D630023F18Rik, Ddo, Dgat2, Dglucy, Dio1, Dlec1, Dlst, Dmgdh, Dmtn, Dpep1, Dpyd, Dpys,
Dusp15, Dusp9, Ebp, Eci3, Ecm1, Egf, Elavl3, Elovl2, Enpp6, Entpd8, Espn, Fa2h, Fabp3, Fads6, Fah, Fam151a, Fancd2os, Fbp1, Fgfr4, Fmo1, Fmo4, Fndc9, Fxyd2, Gabrb3, Gal3st1,
Galnt14, Gatd3a, Gatm, Gcgr, Gcsh, Ggact, Ggct, Gm13259, Gm20518, Gys2, H2-T27, H2ac19, H2bc4, Haao, Hhatl, Hibch, Hsd3b2, Hsd3b8, Hspd1, Idh2, Idh3b, Idh3g, Il15ra, Inpp5j, Insrr,
Ivd, Klk1, Klk1b8, Kmo, Ldhb, Letm1, Lin7a, Lpar3, Lpl, Lrp2, Lrpap1, Lrrc66, Lzts3, Macrod2, Mccc1, Mdh2, Miox, Mrpl12, Msra, Mtfp1, Mthfd1, Naaladl1, Nap1l5, Nccrp1, Ndrg2,
Ndufa10, Ndufb10, Ndufb3, Nkiras1, Nlrp6, Nol3, Nr1h3, Odc1, Osgin1, Oxct1, Pah, Papss2, Paqr9, Pcca, Pccb, Pck1, Pcsk6, Pcyt2, Pde9a, Pdp2, Pdxk, Pdzk1, Pepd, Perm1, Pex5l,
Pgam2, Ggt1, Phb1, Pla2g12a, Pmpcb, Podxl, Ppif, Ppp1r16b, Ppp1r1a, Ppp1r1b, Proc, Ptger3, Ptprd, Pvalb, Pygl, Rap1gap2, Rassf6, Rdh19, Ren1, Rhof, Sardh, Scn4b, Sectm1b, Sfxn5, Shmt2,
Slc10a1, Slc10a5, Slc12a3, Slc13a2, Slc16a14, Slc16a4, Slc16a5, Slc16a7, Slc17a3, Slc22a2, Slc22a6, Slc22a8, Slc25a19, Slc30a2, Slc34a1, Slc45a3, Slc4a1, Slc4a9, Slc5a11, Slc5a2, Slc60a1, Slc67a1, Slc6a20b, Slc9a2, Slc9a3,
Smim24, Sms, Snx29, Sod2, Suox, Sypl2, Tango2, Tcn2, Tlcd1, Tmco1, Tmem207, Tmem64, Tmie, Tnfaip8, Trim63, Tsku, Tuba4a, Tufm, Ubiad1, Uqcrc1, Ush1c, Wdr18, Wnk4, Xpnpep1, Zfp672
